Top2A Rationale Strategies Aggressive GSE64771 2
Mus musculus, Enrichr library RNAseq Automatic GEO Signatures Mouse

Study: GSE64771
Set type: genes differentially expressed between conditions of a GEO RNA-seq study

Up-regulated or higher (250):
Dhx36, Ctbs, Repin1, Abcb5, Rpl12, Spsb4, Epdr1, Fgd1, Fam117a, Arrdc2, Gls2, Man2a1, Tenm4, Ggh, Akap7, Sema3c, Siae, Dync2li1, Steap4, Hddc2, Cilp2, Ptgs1, Bmpr1b, Pxylp1, Wnk2,
Adam15, Dzip1, Gm37988, Slc16a7, Edn1, Folh1, Hadh, H60b, Aebp2, Erc2, Arg1, Pkd1l1, Adra1b, Pex11a, Igfbp5, Kcne2, Zfp386, Gstm5, Timm10b, Tfcp2l1, Cela1, Prok1, Coq8a, Bmal1, Rap1gap2,
Fbln2, B4galt2, Gm15427, Cxcl13, Rubcnl, Gstcd, Ctso, Itih2, Slain1, Sh3kbp1, Ccdc170, Prkar2b, Jaml, Htra2, Papln, Mapk13, Txndc16, Fbxo32, Gm11992, Mbnl3, Card14, Gm17834, Hoxd9, Psen2, Fzd7,
Thsd7a, Atp7a, Zfp141, Znrf2, Aldh2, Gpr85, Zfp36l2, Gng2, Sema3b, Mex3a, Selenot, Flywch2, Pink1, Map9, Tat, Gm6069, BC030870, Rwdd3, Sclt1, Dhrs9, Susd2, Mtnr1a, Adh1, Wnt5a, Gstm7,
Fam25a, Dnah11, Tnfsf13, Lgi3, Msrb2, Mttp, Tbrg4, Orai2, Syt13, H1f0, Gbgt1, Ntn1, St6galnac3, C1ra, Aldh5a1, Ttc21a, Pkn2, Zfp37, Ldaf1, Fzd6, Ak7, Grb7, Immp2l, Bbox1, Btbd19,
Arl4a, Slc12a8, Slc47a1, Rpl30-ps10, Clu, Nmd3, Mustn1, Dynlt2a2, Heca, Ppp1ccb, Sec14l4, Mgp, Slc44a3, Efnb1, Scnn1a, Plekhs1, Sema5a, Npnt, Lrrn3, Rnpc3, Urah, Slpi, Gjb5, Atp2c2, Amy1,
Etv4, Il33, Tns4, Espnl, Myc, Pdk1, Fgfr3, Hdac11, Prkg2, Ttc36, Sh3d19, Acp3, Ttc23l, Mtmr3, Rnf13, Kank4, Kcnj15, Ptcd3, Ift70b, Cxcl15, Rab37, Pfn2, Tspyl4, Tmem184a, Stk17b,
Prtn3, Tspan5, Mme, Kcnma1, Vmn2r12, Arhgap44, RP24-447D19.3, Fgfrl1, Cd59a, Nop14, Cldn10, Lix1, Calca, Padi4, Ly75, Nck2, Acot2, Atp1a1, Drc11, Kcnk7, Tbx18, Lcn10, Ccdc122, Slc7a11, Krt78,
Fn1, Tnfsf11, Rab3b, Ephx4, Acot1, Mindy1, Map2, Gper1, Ssx2ip, Gprc5a, Kif17, Saa3, C1rb, AA986860, Kif5c, Rps12-ps19, Adgrf1, Mgat4a, Lum, Mospd1, Pdgfc, Krt19, Alg5, Tmem71, Kcnt1,
Armc3, Itih5, Adrb2, Abcb9, Hlcs, Ptpru, Sohlh1, Ptbp2, Chdh, Gldc, Sox4, Plch1, Eif2a, Agtr1a, Zfp810, Gm9797, Rab11fip4, Rps2, Gmps, Cpne7, Pof1b, Map3k6, Bbs7, Lmo4, M1ap

Down-regulated or lower (250):
Abcb1a Abo Acot11 Adam22 Adcy9 Aifm3 Ak1 Aldh3a1 Aldh3a2 Angptl7 Apobr Apod Apof Apol9a Apol9b Arhgap31 Asap3 Asb4 Atg4a Atp10a Atp11a Atp5po B4galt5 Bcl6 Bdh1
Btc C030048H21Rik C1galt1 C6 Card10 Cav1 Ccl2 Ccl7 Ccl8 Ccn5 Ccnd3 Ccr3 Cd109 Cd52 Cd68 Cdk6 Ceacam1 Ceacam10 Cela2a Cemip2 Chchd10 Cib3 Cited1 Ckmt1 Clic3
Clybl Cmpk2 Crkl Csad Ctsl Ctxn3 Cyp17a1 Cyp2b10 Cyp2d37-ps Dag1 Dcpp1 Dcpp2 Dio1 Dnaaf9 Dpep1 Dpy19l3 Dse Dusp1 E2f2 Edar Efr3b Ehf Entpd3 Epn3 Fam120b
Fam89a Fbxl13 Fga Fgf1 Fgfbp1 Filip1l Fmo3 Folr1 Fosb Foxj1 Furin Fzd4 Galnt2 Gas2l3 Glod5 Gm28539 Gm5799 Gnb1l Got1 Gpr20 Greb1 Gsta1 Gsta2 Gsta5 H2bc21
Hacd2 Hapln1 Hexim1 Hopx Hp Hycc2 Idh3a Ifi44 Ifih1 Ifit2 Ifit3 Ifit3b Ifitm1 Igf2bp2 Il1r1 Il1rn Inmt Irf1 Irf7 Irf8 Irgm2 Isg15 Itga9 Itsn1 Klf2
Klhdc7a Lamb3 Lamc3 Lasp1 Lcn12 Litaf Lrrc36 Lrrc42 Lyn Lynx1 Gck Mapre2 Mbd1 Lpcat4 Mcts2 Mgat3 Mgat5 Mgrn1 Mgst3 Mien1 Mindy3 Mkx Mro Mybpc1 Napepld
Ndrg3 Ndufaf5 Ndufb10 Nebl Nedd9 Net1 Neu1 Nlrc5 Nxn Oasl2 Orm1 Papss2 Pde4c Per2 Pfkfb2 Phlda1 Pigr Piwil4 Pla1a Plaur Plek Plekha2 Pls1 Postn Ppl
Ppp2r5b Prdx5 Prkaa2 Prr15l Psmd10 Ptgds Pgf Qsox1 Rasl11b Rgs13 Rgs9 Rhob Rigi Rsad2 S100a13 Saraf Scgb2a2 Sdc3 Sdf2l1 Sgms2 Spp1 Sh3pxd2a Shisa5 Sirpa Slc12a5
Slc15a3 Slc25a29 Slc41a2 Slc4a5 Slc71a2 Slf2 Smarcd3 Smim14 Sned1 Sp6 Spon1 Spsb1 Stard13 Stat1 Steap2 Stom Tanc2 Tbc1d30 Tff1 Tgm2 Tgm5 Themis Tinagl1 Tle4 Tmem238l
Tmx2 Tnfaip8 Tnnt3 Lcp1 Trak2 Trp53inp2 Trp63 Tsc22d3 Tsku Txnrd2 Ube2l6 Ucma Ufd1 Unc13b Upk1b Usp20 Vim Wdfy2 Wwp1 Yeats2 Zbp1 Zbtb8b Zfp185 Zfp365 Zic5
